Organism: Homo sapiens
Source: Enrichr library Gene Perturbations from GEO
Set type: genes differentially expressed after knockdown, knockout, mutation or overexpression of the named gene
Resource: http://www.ncbi.nlm.nih.gov/geo/

Up-regulated or higher (179):
ABCA17P, ADAMDEC1, AHNAK2, AIM2, ALDOC, ANGPT2, ANGPTL4, APOC1, BIRC3, C19orf33, C1QB, CA9, CAV1, CCL18, CCL3, CCL4, CCL5, CCND1, CD70, CD8A, CDCA2, CDHR5, CDK1, CEP55, CFD,
CHIT1, CLMB, CMPK2, COL23A1, COXFA4L2, COXFA4L3, CP, CRNDE, CRTAM, CTHRC1, CXCL10, CXCL11, CXCL13, CXCL9, CXCR4, DDB2, DGCR5, DIRAS2, DOC2A, DTL, EGLN3, ENO2, ENPP3, EOMES, EPS8L3,
ERV3-2, ESM1, EZH2, F10, FABP5, FABP7, FBXO16, FCER1G, FCGR1BP, FCGR1CP, FCGR3A, FOXJ3, FPR3, GAL3ST1, GAS2L3, GBP2, GBP4, GBP5, GPNMB, GZMK, H2AC11, H2BC12, H3C10, HCG4, HCP5,
HHLA2, HILPDA, HK2, HLA-DPB2, HSD3B7, IDO1, IFI27, IFI44, IFI44L, IFNG, IGFBP3, IGSF6, IL20RB, INHBE, IRF7, IRX3, IRX5, ISG15, ISG20, ITGB2, KCNK3, KIF11, KIF14, KIF20A, KISS1R,
LAG3, LAMP3, LAPTM5, LGALS9, LHFPL2, LILRB1, LOC100289026, LOC102659288, LPCAT1, MDK, MIR155HG, MIR210HG, NCAPG, NEFL, NETO2, NKG7, NLRC5, NOL3, NPPC, NPTX2, NUF2, NUSAP1, OAS1, OSR2, PBK,
PDIA5, PDK1, PITX2, PLA2G7, PLPPR5, PNCK, POFUT4, PPDPFL, PPFIA4, PPP1R3C, PRAME, PRC1, PRIMA1, PRODH, PSMB9, PTHLH, QRFPR, RAB42, RAD51AP1, RRM2, RSAD2, SCD, SEMA5B, SERPINB9P1, SLC15A3,
SLC16A1, SLC16A6, SLC2A1, SLC6A3, SLFN13, SORCS3, SPAG4, ST8SIA4, STC2, STEAP3, TAP1, TLCD3A, TLR3, TMCC1, TNFAIP6, TNFRSF6B, TNFSF9, TOP2A, TREM1, TREM2, TRIB3, TTK, TYMP, TYROBP, UBE2C,
UHRF1, VEGFA, XAF1, ZNF395

Down-regulated or lower (421):
ABCB1 ABCB4 ACOX2 ACP3 ACSF2 ACSM2A ADGRF1 ADH1B ADH6 AFAP1L2 AFM AGR2 AGR3 AGTR1 AIF1L AKR1B10 ALB ALDH1A2 ALDH6A1 ALDOB ALKAL2 AMDHD1 ANXA3 AOX1 APOD
AQP2 ARG2 ARGLU1-DT ARHGAP24 ARNT2 ART4 ASS1 ATP6V0A4 ATP6V0D2 ATP6V1C2 ATP6V1G3 AZGP1 BABAM2-AS1 BCHE BEX1 BEX5 BHMT BLNK C12orf56 C16orf89 C1orf226 C2CD4A C3orf85 C5 C7
CA10 CA4 CALB1 CCDC80 CCL19 CCL21 CCN2 CDH16 CDH3 CDKN1C CDO1 CGN CHGB CHRDL1 CHST9 CLCNKA CLCNKB CLDN16 CLDN2 CLDN8 CLEC3B CLIC5 CLMN CLTRN CNTN3
COBLL1 COL4A4 COLEC11 CORO2B CRHBP CRIPTO3 CRYAA CTH CTNNAL1 CTXN3 CWH43 CXCL1 CXCL6 CYP24A1 CYP27B1 CYP2B7P CYP39A1 CYP4A11 CYP4A22 CYP4F2 CYP8B1 CYS1 DACH1 DACT1 DAO
DCN DDC DEFB1 DIO1 DLK1 DMKN DMRT2 DNER DPEP1 ECRG4 EFEMP1 EFHB EFHD1 EGF ELMOD1 EMCN EMX2 ENPP5 ENPP6 EPB41L5 EPCAM ERFE ERICH4 ERICH5 ERP27
ESRP1 ESRRG F13A1 F2RL1 FABP1 FAM151A FAM169A FAM3B FBLN5 FCAMR FGB FGF1 FGF7 FGF9 FHOD3 FIGN FKBP1B FLRT3 FMO2 FMO3 FNDC1 FOXI1 FREM2 FXYD4 FYB2
G6PC1 GABRP GAS2 GATA3 GGT6 GLDC GNAI1 GPAT3 GPC5 GPD1L GPHN GPM6B GPRC5A GRB14 GSTM3 GSTO2 GSTP1 HABP2 HAO2 HEPACAM2 HMX2 HOGA1 HOXD8 HPD HPGD
HRG HS6ST2 HSD11B2 HSD17B6 HSPA2 HTR2B HYKK IER3 IGFBP2 IGSF11 IL13RA2 IL33R INMT IRF6 IRX1 ITGA2 ITGB6 IYD KCNJ1 KCNJ15 KCNJ16 KCNMB2 KCTD6 KIT KL
KLHL13 KLK6 KNG1 LCN2 LINC00622 LINC00645 LINC00844 LINC00924 LINC02381 LIPC LIPG LIX1 LOC100130278 LOC100130691 LOC100132735 LOC100505498 LOC100505584 LOC100506165 LOC100508342 LOC101927244 LOC284244 LOC284578 LOC286191 LRRC2 LTF
LUM MAGI2-AS3 MAL MAL2 MAMDC2 MAN1C1 MANSC1 MATCAP2 MGAM MGP MIR100HG MMP7 MOXD1 MPPED2 MRGPRF MRLN MT1E MT1F MT1H MT1HL1 MT1M MT1X MT2A MTTP MUC15
NAPSA NDNF NEGR1 NEXN NPHS1 NPHS2 NPY1R NPY5R NR2F1 NR3C2 NTN4 NUAK2 OLFM4 OTOGL PACRG PAH PARM1 PBLD PCDHA1 PCK1 PCP4 PCSK1N PDE1A PEG10 PEG3
PELI2 PHACTR3 PHYHD1 PIGR PLAT PLCL1 PLCXD3 PLG PLPP4 PLPPR1 PLSCR4 PNMA8A PODXL PRKAR2B PROM1 PRR15 PRR15L PRR5-ARHGAP8 PTGDS PTGER3 PTH1R PTPN20 PTPRD PTPRO PWWP3B
QPCT RAB25 RALYL RASD1 RASSF10 REEP6 RERG RERGL RHCG RNF150 RNF157-AS1 RNF180 RNF182 RSPH1 RUNDC3B S100A2 SBSPON SCIN SCN2A SCNN1A SCNN1G SCRN1 SERPINA3 SERPINA5 SFRP1
SGCE SGIP1 SHISA2 SHISA3 SHROOM2 SHROOM3 SIM1 SLC10A2 SLC12A1 SLC13A3 SLC14A1 SLC16A10 SLC16A9 SLC17A1 SLC22A12 SLC22A6 SLC22A8 SLC26A4 SLC26A7 SLC30A2 SLC34A1 SLC47A2 SLC4A1 SLC51B SLC5A2
SLC7A13 SLC7A8 SLCO2A1 SLIT2 SLPI SMCO3 SMIM24 SOST SOSTDC1 SOWAHA SPINK1 SPX ST6GALNAC2 ST6GALNAC3 STAP1 STEAP1 STEAP2 SUCNR1 SUGCT SULT1C4 TAC1 TCEAL2 TCEAL7 TCF21 TCIM
TENM2 TFAP2B TFCP2L1 TFPI TGFBR3 THRB THSD7A TINAG TM4SF4 TM7SF2 TMEM174 TMEM178A TMEM213 TMEM252 TMEM45B TMEM52B TNFRSF11B TNFSF15 TNMD TOX3 TRHDE TSPAN7 TSPAN8 TUBAL3 TUBB2B
TYRP1 UGT1A10 UGT1A8 UGT1A9 UGT3A1 UMOD UNC5D UPK1B UPP2 VTCN1 WASF3 WDR72 WLS XPNPEP2 ZNF204P ZNF329 ZNF385B ZNF542P ZNF667-AS1 ZNF883 ZNRF3

Gene list: BAP1 KO human GSE36895 sample 2718
Study: GSE36895
